Organism: Rattus norvegicus
Source: Enrichr library DrugMatrix
Set type: genes differentially expressed in rat or human cells and tissues after a compound
Resource: https://ntp.niehs.nih.gov/drugmatrix/

Up-regulated or higher (324):
Pgrmc1, Mrpl42, Gclc, Clcnka, Gda, Ndufb5, Ceacam9, Ndufa3, Tpm2, Tnip1, Cdkn1c, Sub1, Itm2c, Mob4, Cul3, Vamp2, Suox, Slc38a3, Hadh, Mif, Abhd17c, Hprt1, Tmem252, Canx, Ermp1,
Anp32e, Iah1, Muc17, Stmn1, Prph, Mtarc2, Tsc22d1, S100b, H1f0, Tnfrsf12a, Irf1, Ethe1, Herpud1, Mrpl10, Plekhb2, Perp, Atp1b3, Ctsf, Cldn7, Nptxr, Spock1, Gsta3, Adora3, Rtl8a, Mgat1,
Osgin1, Rps8, Cth, RT1-DMb, Thnsl2, Tfrc, Anp32a, Akap12, Akap4, Nr0b2, Per1, Barhl1, HIST1H4B, Fbln5, Isyna1, Cdip1, Depp1, Ppp2ca, Klf9, Cd74, Psma6, Jchain, Klf6, Dstn, Rhoa,
Emc3, Bgn, Eif5, Cdh1, Cfl1, Atp6ap2, Gadd45a, Ifngr1, Rin2, Anxa5, Gstt3, Prpsap2, Ctla2a, Scnm1, G6pc1, Bzw1, Tln2, Eef1b2, Tmed9, Olr1, Cyp4a8, Acta2, Txnip, Uhrf2, Tsku,
Slco1a8, Rad23b, Pdk2, Acox1, Gna15, Sec11a, Col6a3, Ndel1, Arhgdib, Mpnd, Exosc5, Cxcl10, Slc22a12, Atp1a3, Slk, Vps51, Pecr, Cdc50a, Cxcl12, Eci3, Abtb2, Epcam, Fth1, Hmgn1, Gstp1,
Lage3, Sytl2, Glod4, Kcna2, Lamp2, RT1-Da, Agxt2, Atp6v0e2, Echs1, Tceal9, Apcs, Hal, Stat3, Dcn, Sc5d, Popdc2, Csrp1, Ndufs7, Hnrnpa1, Idi1, Rpsa, Cotl1, Ndufb11, Aadat, Cyb5a,
Bsg, Adh1c, Rbbp7, Crat, Spp1, Oser1, Tsen34, Tnc, Cyp2e1, Eps8, Nit1, Chd1l, Ube2b, Abcb10, Acaa1b, Slc25a33, Pxmp4, Etnk1, G3bp2, Msmo1, Eln, Oxa1l, Vmp1, Spsb1, Aard,
Rpl29, Aif1, Sstr2, Lyplal1, Ube2j2, Cnot8, Smad5, Eif3a, Tpm4, Sft2d2, Sap30bp, Atp5mc2, Lrrfip1, UGT1A6, Dmgdh, Rpl23, Ammecr1l, Tagln2, Acaa2, Pabir1, Smpd1, Mgp, Gars1, Sema6a, Pyroxd2,
Tbca, Ntmt1, Hspa8, Mrpl16, Ctsl, Rapgef5, Psma2, Rita1, Acadl, Wls, Cyp51, C1qb, Psmd13, Rpl39, Acsl4, Tubb4b, Txn1, Pnrc1, Arhgef7, Ednrb, Btg2, Tnfsf12, Clp1, Gga3, Immt,
Btf3, Decr1, Fads1, Plac8, Pmvk, Il2rb, Crem, Atp5mc3, RGD1565157, Tmed10, Cxcl16, Rps3a, Churc1, Fhl1, Sat2, Gpha2, Copg1, Cldn3, Flna, Rnls, Vim, Ehhadh, Ifrd1, Ndfip1, Myo9a,
Myadm, Npc2, Cdkn1a, Sypl1, C1qc, Kmo, Arid2, Glul, Dusp2, Igfbp5, Rps17, Sparc, Pck1, Coa5, Fcgr3a, Cyp1a1, Tmbim6, Ndrg1, Epb41l5, Psma4, Glyatl2, Dst, Tagln, Sfr1, Rab17,
LOC685548, Slc7a12, Mmp2, Srsf5, Fundc1, Calb1, Rrp7a, Kmt5a, Zfand6, Dlc1, Tgm2, Plbd2, Septin4, Palm2akap2, Rbpms, Pgap6, Rps11, Galnt11, Npm1, Odc1, Kiaa0930, Gnb1, Aldh6a1, Psat1, Tyrobp,
Hrk, Mrps12, Tmem256, Srrm2, Msrb1, Crb3, Adtrp, Cmbl, Selenop, Serf2, Folr1, Icam2, Snx5, Glb1, Galm, Rarres2, Clcn1, Cox19, Rnf5, Uxt, Ing4, Inpp5b, Spon1, Ldhb

Down-regulated or lower (276):
Abca2, Abcc1, Acadvl, Acot9, Acss2, Acy1, Afg3l2, Ahcy, Ak3, Akr1a1, Akr7a3, Akt1, Amfr, Ankrd10, Ankrd13c, Anpep, Ap2m1, Apoe, Araf, Aspa, Atp1b1, Atp5f1c, Atp5mc1, Atp5mf, Atp5pb,
Atp5po, Atp6v1f, Atrnl1, Bag6, Bckdk, Bkgd, Bola1, Brox, C13h1orf115, C13h1orf116, C1qbp, Calm3, Capn1, Capn15, Ccdc12, Ccdc126, Ccn2, Cd63, Cdipt, Cela1, Ciao2a, Ciapin1, Cib1, Cidea, Cisd1,
Cltrn, Commd6, Cops9, Coro1b, Cox5a, Cox7b, Creld2, Cryz, Ctsh, Cxxc5, Cycs, Dao, Dapk1, Dcxr, Ddc, Defb1, Degs1, Dhrs11, Dio1, Dnpep, Dpp4, Dus1l, Dusp7, Dynll1, Eef2,
Ehd4, Eif2s1, Eif4g2, Enpep, Ephx2, Esd, Espn, Faap24, Fbp1, Fmc1, Fn3k, Furin, Fxyd2, G0s2, Gabarap, Gc, Gchfr, Gclm, Gfm1, Ggh, Ghdc, Gldc, Glod5, Gp2, Gpx3,
Gsta2, Guk1, Hao2, Hdac6, Hexa, Hmga2, Hnmt, Hsd11b2, Hspa4, Hspa5, Hspe1, Ibsp, Igfbp2, Inhbe, Inmt, Ip6k1, Irak2, Kank1, Kat2b, Kctd6, Khk, Kifc1, Klc1, Klc4, Klk1b3,
Kmt2b, Lamtor1, Lamtor2, Ldha, LOC690109, Lrp2, Lrpap1, Lrpprc, Macrod1, Macroh2a1, Mavs, Mcrip2, Mdh2, Mgat4b, Mpc1, Mpst, Mrpl11, Mrpl15, Mrpl53, Mrps23, Msl2, Mxd4, Ndufa5, Ndufb10, Ndufb7,
Ndufb8, Ndufs2, Ndufv2, Nedd8, Nf1, Nherf1, Nlgn2, Nlrp6, Nme2, Nnt, Nomo1, Nr2f2, Pank4, Park7, Parp16, Pcca, Pccb, Pdcd7, Pdia3, Pdpk1, Pfdn5, Pgam1, Pgcka1, Pgk1, Phpt1,
Pitpnb, Pklr, Plcg1, Plpbp, Plpp3, Pmpca, Podxl, Ppp1cc, Ppp2cb, Prdx2, Prelid1, Prodh2, Psmb3, Psmd11, Psme1, Ptcd3, PTHR1, Ptpn21, Pts, Pttg1ip, Rack1, Ran, Ranbp1, Rbp1, Rere,
RGD1564906, Rmi1, Rpl10, Rpl6, Rps15, Rps19, Rps6, Samm50, Sar1b, Sdcbp, Sdhb, Sdhd, Selenof, Sephs2, Serp1, Sert1, Slc17a5, Slc19a1, Slc22a1, Slc22a2, Slc25a10, Slc25a3, Slc25a30, Slc31a2, Slc37a4,
Slc38a2, Slc3a1, Slc4a2, Slc6a8, Snw1, Sod1, Spp2, Sptbn1, Src, Stmp1, Stt3b, Sumo3, Swi5, Tbc1d10a, Tcp1, Tff3, Thap3, Thap4, Timm10, Timm8a1, Tln1, Tmed7, Tmem14c, Tmem50a, Tmem51,
Tmem97, Tmlhe, Tns1, Tpt1, Trappc6a, Tspan1, Tst, Txndc15, Ubr7, Uck1, Ucp1, Umod, Upb1, Uqcrh, Urod, Use1, Vdac2, Vdac3, Vdr, Vps29, Wsb2, Xylb, Ybx1, Zfp36l1, Zfp36l2,
Znrf1

Set: Mevastatin-1200 mg/kg in CMC-Rat-Kidney-5d
